Organism: Homo sapiens
Source: Enrichr library LINCS L1000 Chem Pert
Set type: genes differentially expressed after treatment with a drug or compound
Resource: https://clue.io/

Up-regulated or higher (64):
GNL3L, CAST, BRD3OS, PARD3, NR3C1, ADCY9, CD4, HNRNPL, CA14, HAVCR1, LSM14A, NFIL3, ALDH3B1, AOX1, IDUA, LYRM1, VEGFA, GFAP, NOTCH1, CD3G, ZC3H7B, CASP6, FGA, ARHGAP33, CRYZ,
BHLHE40, EIF1AX, IER3, ASAP2, AAGAB, GHR, DTNA, NHLRC2, CST6, AMACR, NOL3, CLCNKB, DSG2, VCAM1, NR0B1, DMWD, CCHCR1, MARS1, FRS2, EPHX2, NR0B2, HBB, USP14, CARMIL1, IDH2,
ARHGAP35, LMF2, CLASP2, LMO4, TM4SF1, ASMT, NALF2, CSNK2A1, GNB5, ATP6V0E1, ACTL7A, CHRDL1, CELA2B, RASGRF1

Down-regulated or lower (30):
BZW1, SNHG20, CTTN, ARHGEF2, KIR3DL1, ASIC2, GRN, POU3F2, CTDSP1, URI1, LPGAT1, SMNDC1, CD164, BGN, ARHGAP15, FKBP4, CTDP1, DPP6, DCAF7, CPNE6, HMBS, ATP9B, PPIL2, TMEM258, MRPL19,
COCH, CHST3, APOE, BSPRY, ZNF451

Gene set: CPC013 MCF7 24H-BRD-K19540840-10.0
